# LJP009 HCC515 24H-XMD-892-10

Organism: Homo sapiens
Source: Enrichr library LINCS L1000 Chem Pert
Set type: genes differentially expressed after treatment with a drug or compound
Resource: https://clue.io/

Up-regulated or higher (76):
JAK1, CPNE3, H2AC6, NEBL, CYFIP2, ALDH3A2, YPEL5, NEU1, SCARB2, WIPI1, BEX1, ASMTL, H2BC21, TP53TG1, WASHC4, CIRBP, LRPAP1, TIPARP, ADCY9, RHOB, TM7SF2, PHYH, FUCA1, CLGN, TXNIP,
PRAF2, TSPYL5, SHC1, TTC3, MRTFB, PCCB, POLD4, MAP1LC3B, EIF4G3, STXBP1, CCDC92, KLHL24, USP11, DUSP3, UCHL1, H2BC5, GSTM3, GABARAPL1, FADS3, PBXIP1, UBE3B, SAT1, DAPK1, MAN1A1, EID1,
H2AC25, SMYD3, C14orf132, COL21A1, GPM6B, USP22, TAX1BP1, MAGED2, CCNG2, ARMCX2, ARG2, ISYNA1, CACNA2D2, FHL1, ATP5PD, HBP1, ELOB, ADIRF, H3C10, SQSTM1, H2BC12L, SOX4, WDTC1, UBA1, MAGED1,
AKR1C1

Down-regulated or lower (114):
- A2M (alpha-2-macroglobulin)
- ACSL5 (acyl-CoA synthetase long chain family member 5)
- ANK3 (ankyrin 3)
- APOBEC3A (apolipoprotein B mRNA editing enzyme catalytic subunit 3A)
- APOBEC3B (apolipoprotein B mRNA editing enzyme catalytic subunit 3B)
- AQP3 (aquaporin 3 (Gill blood group))
- ASF1B (anti-silencing function 1B histone chaperone)
- BIRC5 (baculoviral IAP repeat containing 5)
- CA1 (carbonic anhydrase 1)
- CA2 (carbonic anhydrase 2)
- CCNA2 (cyclin A2)
- CD36 (CD36 molecule (CD36 blood group))
- CDC45 (cell division cycle 45)
- CDK1 (cyclin dependent kinase 1)
- CDK2 (cyclin dependent kinase 2)
- CDK4 (cyclin dependent kinase 4)
- CLDN8 (claudin 8)
- COL4A1 (collagen type IV alpha 1 chain)
- COL4A2 (collagen type IV alpha 2 chain)
- CXCL14 (C-X-C motif chemokine ligand 14)
- CXCL2 (C-X-C motif chemokine ligand 2)
- DDB2 (damage specific DNA binding protein 2)
- DDX39A (DExD-box helicase 39A)
- DIPK1A (divergent protein kinase domain 1A)
- DKC1 (dyskerin pseudouridine synthase 1)
- DSCC1 (DNA replication and sister chromatid cohesion 1)
- DTL (denticleless E3 ubiquitin protein ligase adapter)
- EFEMP1 (EGF-like fibulin extracellular matrix protein 1)
- EHF (ETS homologous factor)
- EIF5 (eukaryotic translation initiation factor 5)
- EPB41L4B (erythrocyte membrane protein band 4.1 like 4B)
- FABP4 (fatty acid binding protein 4)
- FABP5 (fatty acid binding protein 5)
- FABP7 (fatty acid binding protein 7)
- FANCG (FA complementation group G)
- FEN1 (flap structure-specific endonuclease 1)
- FOSL1 (FOS like 1, AP-1 transcription factor subunit)
- FXYD6 (FXYD domain containing ion transport regulator 6)
- GALNT3 (polypeptide N-acetylgalactosaminyltransferase 3)
- GGH (gamma-glutamyl hydrolase)
- GINS1 (GINS complex subunit 1)
- GUSBP11 (GUSB pseudogene 11)
- HOPX (HOP homeobox)
- HOXB6 (homeobox B6)
- HOXB7 (homeobox B7)
- HPGD (15-hydroxyprostaglandin dehydrogenase)
- IFRD2 (interferon related developmental regulator 2)
- IGFBP3 (insulin like growth factor binding protein 3)
- IGFBP7 (insulin like growth factor binding protein 7)
- IGHD (immunoglobulin heavy constant delta)
- IGHM (immunoglobulin heavy constant mu)
- IGKC (immunoglobulin kappa constant)
- IGKV1-5 (immunoglobulin kappa variable 1-5)
- IGL (immunoglobulin lambda locus)
- IGLJ3 (immunoglobulin lambda joining 3)
- IGLL3P (immunoglobulin lambda like polypeptide 3, pseudogene)
- IGLV3-19 (immunoglobulin lambda variable 3-19)
- INAVA (innate immunity activator)
- ITM2A (integral membrane protein 2A)
- JCHAIN (joining chain of multimeric IgA and IgM)
- KANK1 (KN motif and ankyrin repeat domains 1)
- KIF11 (kinesin family member 11)
- KIF14 (kinesin family member 14)
- KIF18B (kinesin family member 18B)
- KRT18 (keratin 18)
- MALL (mal, T cell differentiation protein like)
- MAPK13 (mitogen-activated protein kinase 13)
- MCM10 (minichromosome maintenance 10 replication initiation factor)
- MCM2 (minichromosome maintenance complex component 2)
- MCM3 (minichromosome maintenance complex component 3)
- MCM4 (minichromosome maintenance complex component 4)
- MELK (maternal embryonic leucine zipper kinase)
- MRPL19 (mitochondrial ribosomal protein L19)
- MUC5B (mucin 5B, oligomeric mucus/gel-forming)
- MYC (MYC proto-oncogene, bHLH transcription factor)
- NDP (norrin cystine knot growth factor NDP)
- NIBAN1 (niban apoptosis regulator 1)
- PCLAF (PCNA clamp associated factor)
- PDLIM1 (PDZ and LIM domain 1)
- PLAC8 (placenta associated 8)
- PLAUR (plasminogen activator, urokinase receptor)
- PLBD1 (phospholipase B domain containing 1)
- PLK1 (polo like kinase 1)
- PMP22 (peripheral myelin protein 22)
- POLE2 (DNA polymerase epsilon 2, accessory subunit)
- POSTN (periostin)
- PRSS8 (serine protease 8)
- PSD3 (pleckstrin and Sec7 domain containing 3)
- PSPH (phosphoserine phosphatase)
- PYCR1 (pyrroline-5-carboxylate reductase 1)
- RAB25 (RAB25, member RAS oncogene family)
- RAD51AP1 (RAD51 associated protein 1)
- RFC3 (replication factor C subunit 3)
- RGS2 (regulator of G protein signaling 2)
- RRM2 (ribonucleotide reductase regulatory subunit M2)
- S100A7 (S100 calcium binding protein A7)
- SLC1A3 (solute carrier family 1 member 3)
- SLC43A3 (solute carrier family 43 member 3)
- SLC5A6 (solute carrier family 5 member 6)
- SMAD1 (SMAD family member 1)
- SORBS1 (sorbin and SH3 domain containing 1)
- SOX11 (SRY-box transcription factor 11)
- SPINK5 (serine peptidase inhibitor Kazal type 5)
- SPRY2 (sprouty RTK signaling antagonist 2)
- SUV39H1 (SUV39H1 histone lysine methyltransferase)
- TFDP1 (transcription factor Dp-1)
- TLCD3A (TLC domain containing 3A)
- TM4SF1 (transmembrane 4 L six family member 1)
- TNFAIP2 (TNF alpha induced protein 2)
- TOP2A (DNA topoisomerase II alpha)
- TRIP13 (thyroid hormone receptor interactor 13)
- TSPAN8 (tetraspanin 8)
- VCAN (versican)
- WT1 (WT1 transcription factor)
